CAMK1 knockdown 96h HCC515
Homo sapiens, Enrichr library L1000 Kinase and GPCR Perturbations

Set type: genes differentially expressed after knockdown, knockout, mutation or overexpression of the named gene
Resource: https://clue.io/

Up-regulated or higher (300):
AANAT ABCB4 ACHE ADAM22 ADGRE1 ADM2 AFAP1 AFF3 AFF4 ALDOC ALG8 ANKMY2 ANKRD1 ANKRD26 AP5Z1 ARFGAP1 ARHGAP24 ASB7 ATP8B1 AVPR1A BCAN BCL2 BOK BPY2 C14ORF56
C1orf105 C5 CACNB2 CANT1 CAPN10 CCDC106 CCDC186 CCDC22 CCNG2 CCT6B CDC14A CDC42EP4 CDH4 CELF1 CFAP410 CFTR CHRNA10 CHRND CIB2 CRHR1 CRK CRYGA CUX1 CYTH3 CYTIP
DHRS11 DIP2A DISC1 DKFZP434A062 DNAH2 DNAJC4 DOP1B DVL2 EEF1AKMT2 EFNA2 EIF1B EPN1 ESR2 EVPL EVX1 EXTL1 FAM182B FLII FN3K FOXI1 FOXP3 FRMD4B GABRR1 GALNS GAST
GJA9 GLI2 GLP1R GNAT3 GPR173 GRIK1 GRTP1 GSTM1 GSTZ1 GTF2I GUCY2D H2AC4 H2AX HELZ HEXA HHIPL2 HIPK3 HLCS HSD17B3 ID2B IFT20 IKZF4 IL36A IL5 IL9R
INO80D INSL3 JPH2 KAT2A KCNA10 KCNC3 KCND1 KCNK15 KIF3C KIFAP3 KIFC3 KIR2DL2 KIR3DX1 KLHL11 KRT19P2 KRT34 KRTAP4-7 KRTAP5-8 KSR1 LAGE3 LCMT2 LCT LFNG LIG3 LIMA1
LINC00837 LINC01711 LMTK2 LMX1B LOC100131532 LOC100505870 LOC100505960 LOC100506571 LOC79999 LOC92249 LRRC32 LUZP1 MAGEA8 MAGEB4 MAP4 MAPK14 MAPK3 MAPK7 MASP1 MCF2 MCPH1 MED8 MEF2A METTL16 METTL9
MFGE8 MFSD6 MLLT10 MNMIP1 MORC1 MOS MPP2 MRGBP MRM3 MRTFA MTCH2 MTRF1L MVD MYCN NAP1L2 NCLN NCOR2 NDC1 NDUFA5 NECAB3 NEU2 NLGN3 NLRP3 NOCT NOD1
NOL10 NPAS1 NTN3 NUMA1 OMP PAK1 PDE6A PDE6H PDX1 PFKFB4 PGCKA1 PIGP PILRB PIN1P1 PITPNA PKIG PLA2G2E PLAT PLCB2 PLEKHA2 PML POLR2J2 POU2F1 POU2F2 PPAT
PPP1R3D PPP1R7 PPT2 PRDM13 PRDM8 PRDX6 PRKAR2A PRR3 PRSS1 PRSS22 PRX PRY PTPN12 PTPRN2 PYCR1 RAB28 RAB3B RAB6B RAP2A RBMS2 RGS12 RHBDD3 RIN1 RNF187 RPL19
RRAS RTEL1 RXFP3 S100A2 S1PR2 SAFB SATB2 SCAI SCAND2P SCN10A SCRIB SCRT1 SDF4 SEL1L SENP6 SERGEF SGCB SH2B1 SIAH1 SIGLEC6 SIRT3 SLC25A31 SLC25A42 SLC25A6 SLC34A2
SLC35F5 SLC4A8 SLC66A3 SMG6 SMYD2 SNAP25 SP2 SPTLC2 SPTLC3 SRC SREBF2 STARD5 STAT5B STEAP4 SYK SYT2 TAF6 TAS2R14 TBCE TBX2 TCL6 TESK2 TEX13B TFEB TGFBR1
TLR7 TLX2 TM9SF4 TMA16 TNPO3 TRBC2 TRGV5 TRIM21 TSLIG2 TSPY1 TUBG1 UBC UBR5 ULBP1 UPF1 VPS26C XIAP ZBTB22 ZBTB7B ZBTB7C ZNF205-AS1 ZNF268 ZNF780B ZNF81 ZSWIM1

Down-regulated or lower (300):
ACRV1, ACSM5, ACTR2, ADAM18, ADAM20, ADAMTS12, ADAMTS8, ADCY10, ADGRV1, ADRB1, AGXT, AKAP8, ALG5, APOF, ATG10, ATXN1, AUNIP, AZI2, BABAM2, BAZ2A, BCAR3, BCAS2, BEAN1, BRCA1, BTK,
C1D, C1orf21, C2orf68, CACNB1, CARM1, CASP7, CCDC33, CCDC85B, CCNB1, CCZ1, CD80, CDC25B, CDHR1, CDK20, CDSN, CEBPA, CERNA1, CHM, CHMP6, CIAO1, CIAPIN1, CLEC4E, CLN8, CMKLR1, CNDP2,
CNTN2, COL14A1, COPS8, CRADD, CRBN, CREBBP, CREM, CSNK2A1, CSRP1, CTCF, CTPS2, CTSC, CTSO, CUL3, CYP26A1, CYP27A1, CYP2A7, CYP2C19, CYP2C8, CYP4A11, DAPP1, DCX, DDR1, DDX47, DDX52,
DFFB, DGCR11, DGUOK, DKFZP434C153, DNA2, DNAJC8, DNASE2, DPYS, DSG2, DST, DTYMK, ENG, ERC2, ESR1, EYA3, F2RL3, FAM234B, FAN1, FBP2, FBXO40, FEM1C, FER1L4, FGF16, FIP1L1, FLI1,
FOXF2, FOXM1, FRS3, FSCN2, FUT9, GAP43, GDAP1L1, GDAP2, GFM1, GFOD2, GIGYF2, GLT8D2, GNAS, GPC4, GPR31, GRIK4, GRIN2B, GRIP1, GSTCD, HGFAC, HMGN3, HNRNPL, HOXB8, HS3ST3B1, IAPP,
IDH3B, IFNA1, IFNA16, IFNA5, IGF2R, IGH, IL19, IL20RA, IL23A, IL3, IL36G, INTS6, ITGA5, KALRN, KCNV1, KIF18B, KIF20B, KIF21B, KLF10, KLHL20, KLRF1, KRT32, KRTAP9-9, LACTB2, LDB2,
LDHAL6B, LGALS9, LILRB1, LILRB2, LILRP2, LIPF, LOC100128640, LOC145678, LOC1720, LOC646934, LOC729799, LPAL2, LY96, MAD2L1, MAP2K3, MATCAP2, MATN1, MC5R, MCF2L-AS1, MED27, METTL13, MOB1A, MPV17, MRPL20, MT4,
MTAP, MTMR6, MUSK, MYF6, MYO5A, MYOC, MYOZ1, NACA2, NDP, NDST3, NMUR1, NOL6, NPR2, NSFL1C, NSG2, NT5E, NTSR1, NUP214, NUP42, NUP50, OCLN, OR10C1, OR12D3, OR2H2, PART1,
PCDH11X, PCDHA9, PCDHGB6, PCSK2, PDE10A, PFKFB1, PGAP1, PHLPP2, PIAS1, PICALM, PICK1, PIK3C2G, PLA2G3, PLAA, POLR1C, PON1, POU6F1, PPBPP2, PPP2CB, PPP2R2D, PPP4R1, PQBP1, PROS1, PRPF4, PSMC1,
PTPN14, PTPN22, RAB26, RANBP10, RAVER2, RBMX, RNF41, ROCK2, RORC, RPL39, RPL7, RPS23, RSL1D1, SAFB2, SBNO1, SCARA3, SDHB, SEC14L4, SLC17A2, SLC22A1, SLC4A7, SLC5A4, SLC6A5, SOX2, SP3P,
SPICE1, SRPRA, SRSF2, STMN4, SUMO1, SUPT3H, SUPT4H1, SUSD5, SZRD1, TACC1, TAT, TBC1D15, TBX4, TEDC2, TH, THAP10, THRAP3, TIAM2, TIPRL, TLE1, TM2D1, TMEM238L, TNFRSF10D, TNP2, TONSL,
TPM3, TPMT, TPO, TRD, TRPM6, TRPV5, TSFM, TTK, UBE3A, UBXN4, UCHL5, ULK2, UQCR10, USP29, USP9Y, VGLL4, VHL, VIP, VPS13A, WDR7, WHRN, YAP1, ZNF180, ZNF248, ZNF75D
